Organism: Homo sapiens
Source: Enrichr library RummaGEO DrugPerturbations 2025
Set type: genes differentially expressed after treatment with a drug or compound
Resource: https://rummageo.com/

Up-regulated or higher (762):
AAGAB, ABCA5, ABCC5, ABCE1, ACTL6A, ADO, ADORA1, ADSS2, AFG2B, AFG3L2, AGPS, AHCTF1, AIMP2, AK1, AKAP12, AKR1C3, ALDH1B1, ALDH3A2, AMMECR1, AMOTL1, ANKHD1, ANO10, ANP32A, ANTXR1, ANXA1,
ANXA4, ANXA7, AP1G1, APBB2, APH1B, APP, AQR, ARF4, ARHGAP19, ARHGEF10, ARHGEF5, ARK2C, ARL6IP1, ARMC8, ARPP21, ASF1A, ASNS, ASS1, ATIC, ATP11C, ATP1B3, ATP5F1A, ATP5F1C, ATP5F1E, ATP6V0A1,
ATP6V1B2, ATRN, ATXN10, ATXN1L, AUNIP, AURKA, AUTS2, AVEN, AVL9, B3GAT1, B4GALT5, BAG2, BCAS2, BCCIP, BCHE, BCL11A, BCLAF1, BEX2, BEX3, BLOC1S2, BMS1, BRIX1, BTBD1, BTBD10, BUB1B,
CA8, CACHD1, CALB2, CALM2, CAMSAP2, CANX, CARMIL1, CCDC50, CCDC6, CCDC86, CCNB1, CCNB2, CCNE1, CCNE2, CCNJ, CCT2, CCT3, CCT4, CCT5, CCT6A, CCT8, CCZ1B, CD1B, CD4, CD93,
CDC123, CDC16, CDC23, CDC42BPA, CDC5L, CDC6, CDIP1, CDR2, CEBPA, CEBPG, CEBPZ, CENPS-CORT, CENPVL3, CEP170, CEP76, CETN2, CHAC2, CHCHD3, CHD7, CHKA, CHRNA3, CIAO2A, CKMT1B, CLASP2, CLIC4,
CLMN, CLPX, CMSS1, CMTR2, CNBP, CNFN, COA7, COPB1, COPS2, COPS3, COQ7, COX7B, CPSF3, CREG1, CRK, CRNKL1, CRYBG1, CRYBG3, CSE1L, CSNK2A2, CSTF2, CTNNB1, CTPS1, CXCL3, CYB5A,
CYCS, CYP1B1, CYSLTR2, DAAM1, DAPK1, DARS2, DBNDD2, DCLK3, DCTN4, DDI2, DDX1, DDX18, DDX19B, DDX20, DDX3X, DDX47, DDX52, DDX56, DERPC, DESI2, DHX29, DHX32, DHX33, DHX9, DKC1,
DLAT, DNAAF2, DNAJA1, DNAJA2, DNAJA4, DNAJB11, DNAJC15, DNAJC2, DNAJC7, DNTTIP2, DOCK3, DPY19L1, DPY19L3, DRC11, DSTYK, DUT, DYM, DYNC1I2, DYNC1LI1, DYNC1LI2, DYNLL1, EBF4, EEF1E1, EFL1, EIF2S2,
EIF3J, EIF5, ELAC1, ELOVL4, EML4, ENDOD1, ENOX1, EPRS1, EPS8, ERLIN1, ERRFI1, ESD, ETF1, ETFA, FAHD1, FAM107B, FAM174B, FANCI, FARSB, FASTKD5, FCHO2, FECH, FERMT2, FGFR1, FIRRM,
FKBP3, FNDC3A, FOXN4, FSTL1, FUBP3, FYRD1, GALNT1, GALNT12, GALNT15, GALNT18, GARS1, GART, GAS1, GAS2, GFM1, GID8, GIPC3, GJA3, GJB2, GLCE, GLO1, GNAI3, GNL3, GOLIM4, GOLM1,
GPATCH4, GPD2, GPHN, GRPEL1, GRPEL2, GSTM3, GTF2H1, GTF2H2C_2, GTF3C4, GTF3C6, GTPBP4, GYG1, H2AZ1, H3-3B, HACD2, HADHB, HAUS1, HAUS2, HBS1L, HDAC2, HEATR1, HEBP2, HECTD1, HENMT1, HMGA2,
HMGB1, HMGN2, HNRNPA2B1, HNRNPM, HNRNPR, HOXB7, HSBP1, HSP90AA1, HSP90AB1, HSP90B1, HSPA14, HSPA4, HSPA5, HSPA9, HSPD1, HSPH1, HTATIP2, HTATSF1, IARS1, IARS2, ICE1, ID2, IDE, IDH3A, IER3IP1,
IFRD1, IFT52, IGF2BP3, IL7R, ILDR2, IMPA2, ING3, INO80, IPO11, IPO5, IREB2, ITPRID2, JADE3, JAG1, JPT2, KBTBD11, KBTBD6, KBTBD8, KCNG3, KCTD20, KDELR2, KDM1A, KDM5B, KDSR, KHDRBS1,
KIF16B, KIF23, KIRREL2, KLHL29, KNSTRN, KPNA2, KREMEN1, LAP3, LAPTM4A, LAPTM4B, LARS1, LCLAT1, LDHD, LDLR, LEO1, LOC102724023, LRIG3, LRPPRC, LTV1, LYAR, LYST, MAIP1, MALSU1, MAP3K5, MAPK6,
MAPRE1, MARCHF5, MAT2A, MBD4, MCCC2, MCFD2, MCL1, MCM10, MCMBP, MCTP1, MDH1, MECOM, MEX3C, MGA, MICOS10, MIMS2, MIPEP, MIS18A, MLLT11, MMUT, MORF4L1, MORF4L2, MPHOSPH10, MRPL3, MRPL35,
MRPL39, MRPL46, MRPL47, MRPS22, MSANTD3, MSH2, MT1F, MTHFD2, MTREX, MTX3, MXI1, MYB, MYH10, MYL12B, MYLIP, NAA15, NAA50, NAE1, NAPG, NARS1, NBPF1, NBPF26, NCKAP1, NDC1, NDC80,
NDUFAB1, NDUFAF4, NDUFS4, NDUFV2, NECTIN1, NELFCD, NEO1, NETO2, NEXMIF, NIBAN1, NIP7, NIPSNAP2, NKX2-2, NLGN4X, NLN, NME1, NOC3L, NOL7, NOL8, NOLC1, NOMO3, NOP58, NPR2, NPTN, NQO1,
NR1D2, NRIP1, NSUN2, NT5C2, NUDT11, NUDT5, NUFIP1, NUP133, NUP153, NUP155, NUP205, OAT, OGN, OXCT1, PAIP1, PALB2, PALS2, PCDH10, PCMTD2, PCNA, PDCD6IP, PDE3B, PDGFC, PDHB, PDIA3,
PDIA6, PELI1, PER3, PFN2, PGBD2, PGRMC1, PHKA1, PHLPP1, PHYH, PIGW, PIK3AP1, PIK3C3, PIK3R3, PITPNB, PLCB1, PLEKHA1, PLEKHG1, PLIN4, PMAIP1, PMEPA1, PMPCB, PNO1, PNPT1, POFUT1, POLR1A,
POLR1F, POLR3B, POMP, PON2, PPA1, PPIL1, PPIP5K1, PPM1E, PPM1L, PPP1R3C, PPP1R3D, PPP4R1, PRC1, PRDM13, PRDX1, PRDX3, PRELID3B, PRG2, PRKD3, PRNP, PRPF38B, PSAT1, PSMA1, PSMA3, PSMA4,
PSMA5, PSMA6, PSMA7, PSMB1, PSMC1, PSMC2, PSMD1, PSMD11, PSMD14, PSMD6, PSMD7, PSME3, PSME4, PSMG1, PTGR3, PTPRG, PTPRM, PUDP, PUM3, QTRT2, RAB10, RAB11A, RAB11FIP4, RAB3GAP1, RAD23B,
RAG1, RAG2, RAMP2, RBBP8, RBBP9, RBFOX2, RBM3, RBM39, RCN1, RCOR1, RDX, RELCH, REPS1, REXO2, RFC3, RGMB, RGS1, RIMKLA, RIOK1, RMND5A, RNASE1, RNASE7, RNASEH1, RNF103-CHMP3, RORB,
RPF1, RPF2, RPL7L1, RPP30, RPP40, RPRD1A, RPRD1B, RRAD, RRM2, RRN3, RRP1B, RTN4, RUBCNL, S100A11, SAR1A, SBDS, SCCPDH, SCO1, SCRN1, SDC1, SDC4, SDHB, SEC11C, SEC14L3, SEC23A,
SEH1L, SELENOI, SELENOS, SELENOT, SEMA3G, SEPTIN11, SERBP1, SERPINB8, SETD9, SH3RF3, SHCBP1, SIRT1, SKA1, SKA3, SKIC8, SLC16A1, SLC19A2, SLC22A17, SLC25A13, SLC25A21, SLC25A33, SLC27A2, SLC35F2, SLC39A6, SLC4A1AP,
SLIRP, SMAD3, SMAD4, SMAD5, SMARCA1, SMARCA2, SMARCC1, SMIM15, SNAP23, SNAPC5, SND1, SNRPB2, SNRPD2, SNX18, SNX4, SNX5, SNX9, SOAT1, SORD, SPAG9, SPIRE1, SPTLC1, SRD5A3, SRPK1, SRPK2,
SRSF1, SRSF3, SRSF8, SS18, SS18L1, SSBP2, SSX2IP, STAU1, STK32B, STOX1, STS, STXBP5, SUCLA2, SUPT16H, SUPV3L1, SYNGAP1, TANC1, TARDBP, TASOR2, TASP1, TBX18, TBX20, TCEAL4, TCEAL9, TCHH,
TCP1, TDP2, TEAD1, TEKT4, TENT5C, TES, TEX30, TFB2M, TFDP2, THOC1, TIMCC, TIMM17A, TIMM21, TIMP2, TM9SF2, TMCO4, TMEM131L, TMEM177, TMEM231, TMEM54, TMEM87A, TMSB15B, TMX4, TNFRSF10B, TOGARAM1,
TOMM70, TP53BP1, TP53BP2, TP73, TRA2B, TRAK1, TRAPPC8, TRIAP1, TRIM44, TRMT6, TSFM, TSLIG3A, TSPAN3, TSR1, TTC28, TTC4, TTK, TUBGCP3, TUBGCP5, TWNK, TXLNG, TXN2, TXNRD1, TXNRD3, TYW1,
UBA3, UBE2E3, UBE2Q2, UBE3C, UBP1, UBQLN1, UCHL3, UEVLD, UGDH, UMPS, UNC13B, UNC5C, UPF2, UQCRC2, URB2, USP14, UTP11, UTP14A, UTP15, UTP18, UTP25, UTP6, UXT, VAPA, VAPB,
VCL, VPS26A, VPS35, VRK2, VTA1, WARS1, WDCP, WDR12, WDR3, WDR35, WDR43, WDR48, XPO5, XPOT, XRCC5, XRCC6, XRN2, YIPF6, YME1L1, YRDC, YWHAE, YWHAG, YWHAH, YWHAQ, ZBTB21,
ZBTB35, ZCCHC2, ZEB2, ZFAND5, ZIC2, ZMPSTE24, ZMYND8, ZNF106, ZNF697, ZNRF3, ZSWIM6, ZW10

Down-regulated or lower (1058):
AACS, AARD, ABCA4, ABI2, ABLIM1, ABRACL, ACBD4, ACMSD, ACOT9, ACOX1, ACSL1, ACSS2, ADA2, ADAM19, ADAM22, ADAMTS1, ADAMTS10, ADARB2, ADGRA3, ADGRG1, ADGRG3, ADGRG5, ADM, AFF2, AFF3,
AGBL2, AGPAT4, AIG1, AK4, AKAP7, AKNA, ALDOC, ALKBH3, ALOX5AP, ALPK1, AMIGO2, AMOT, AMPD3, AMPH, ANGPT1, ANGPTL2, ANGPTL6, ANKEF1, ANKFN1, ANKRD13A, ANKRD22, ANKRD33B, ANKRD44, ANKZF1, ANO5,
APAF1, APBA2, APLN, APOBEC3C, APOBEC3D, APOBEC3F, APOBEC3G, APOBEC3H, ARFGAP3, ARHGAP18, ARHGAP21, ARHGAP31, ARHGEF3, ARHGEF6, ARHGEF7, ARID3B, ARID5B, ARL17B, ARLN, ARMC12, ARMH1, ARPC4-TTLL3, ARRB1, ARSG, ASB9,
ASIC1, ATAD3C, ATF7IP2, ATL3, ATM, ATP10A, ATP10D, ATP13A4, ATP6V0A4, ATP6V1H, ATP7A, ATP8A1, ATXN1, ATXN7, ATXN7L1, AXL, BATF, BCAT1, BCL2, BCL2A1, BCL2L14, BCL6, BEND5, BHLHE40, BIK,
BIN1, BIN2, BNIP3, BNIP3L, BPTF, BTBD9, BTG1, BTN3A1, BTN3A3, C13orf46, C14orf39, C1QTNF3, C2CD2, C3orf18, C4orf33, C4orf50, C5, C6orf89, CADPS2, CAMK4, CARD11, CARD16, CASP1, CASP10, CASP4,
CASP8, CASTOR1, CBL, CBX5, CCDC146, CCDC92, CCR9, CD2, CD200R1, CD244, CD248, CD27, CD28, CD300A, CD38, CD40LG, CD47, CD48, CD52, CD53, CD58, CD6, CD69, CD79A, CD79B,
CD80, CD84, CD96, CD99, CDC42SE2, CDH23, CDH4, CDON, CELF2, CEMIP2, CEP112, CEP19, CEP95, CERCAM, CES3, CFAP96, CFH, CFLAR, CHFR, CHI3L2, CHRNA9, CHST11, CIART, CIBAR1, CISH,
CLEC2D, CLIC5, CLTCL1, CNN2, CNOT6, CNST, COL6A3, COL7A1, CORO2A, COTL1, CPLX1, CPNE2, CPNE3, CPNE5, CPT1A, CR2, CRAT, CREB3L2, CREBRF, CSAD, CT45A10, CTAGE6, CTDSP2, CTHRC1, CTSH,
CTSS, CUBN, CXCL14, CXorf38, CYFIP2, CYP2D7, CYP4F2, CYP4V2, CYTH1, DAPP1, DCAF5, DCAF7, DCHS1, DDAH2, DDB2, DDIT4, DDX60L, DEMA1, DENND10, DENND5A, DGKA, DHDDS, DHRS3, DHX58, DIPK1A,
DMXL1, DNAAF3, DNAH1, DNAH10, DNAH17, DNASE1, DNHD1, DNMT3B, DOCK11, DOCK7, DOCK8, DOCK9, DPEP2, DPF3, DPP4, DPYD, DRAXIN, DUSP3, DUSP6, DZIP1, DZIP3, ECRG4, EDEM1, EEF2K, EEIG2,
EEPD1, EFEMP2, EFR3A, EGLN1, EGR1, EHD2, EIF3H, EIF4E3, ELF4, ENPEP, ENTPD1, ENTPD4, EPAS1, EPB41L2, EPB41L4A, EPHB1, EPHX2, EPN2, EPS8L1, EPSTI1, ERC2, ERG, ERGIC1, ERICH1, ERN1,
ERV3-1, ERVH48-1, ESYT2, ETS2, EVL, EXOC6B, EXPH5, F2R, F2RL1, F8, FAAH2, FADS2, FAM110C, FAM135A, FAM149A, FAM149B1, FAM162A, FAM186B, FAM20C, FAM90A24, FANCD2OS, FAR2, FASN, FBLN2, FBLN5,
FBXO25, FBXO32, FBXW8, FCMR, FDFT1, FER, FGD5, FGFBP2, FGL2, FHIT, FLII, FLT1, FMNL2, FN3K, FOS, FRYL, FSBP, FUOM, FUT8, FYCO1, FZD6, GAB2, GAB3, GABRA5, GABRB3,
GALNT6, GAS6, GATA3, GBP1, GBP4, GCA, GCNT1, GCNT4, GCSAM, GDF11, GDPD5, GFPT2, GGT1, GIMAP1, GIMAP2, GIMAP4, GIMAP5, GIMAP6, GIMAP7, GIMAP8, GIT2, GLIPR1, GLIPR1L1, GLIPR1L2, GLT1D1,
GLUL, GNAQ, GNE, GNG2, GNPDA1, GNPTAB, GOLGA3, GPC6, GPCPD1, GPR155, GPR157, GPR174, GPR19, GPR65, GPR68, GPRIN3, GRAMD4, GRAPL, GRK3, GRK5, GSC, GSDMB, GUCA1B, GUCY1A1, GUCY1B1,
GUCY2D, GXYLT2, GYG2, GYPC, HACD1, HACD4, HACE1, HCAR1, HDAC5, HDAC7, HECTD4, HELB, HELZ, HEMGN, HEPACAM, HHIP, HHLA1, HIC1, HID1, HILPDA, HIVEP2, HLA-B, HLA-E, HMBOX1, HOOK3,
HOXB3, HOXC4, HPCAL1, HS3ST2, HSPA12A, HVCN1, ICAM2, ICOS, IFIH1, IFIT2, IFT172, IGSF9B, IL12RB1, IL15, IL16, IL22RA1, IL2RB, IL32, IL9R, INIP, INPP4B, INSIG1, IPCEF1, IQCM, IQGAP2,
IRAK4, IRF1, ITGA1, ITGA4, ITGA5, ITGAE, ITGAL, ITGB7, ITIH4, ITK, JAKMIP1, JAKMIP2, JAM3, JCAD, KANK1, KAT6A, KATNAL2, KCNA2, KCNA3, KCNA6, KCNAB2, KCNJ11, KCNK1, KCNMB4, KCTD1,
KCTD19, KCTD3, KDM1B, KDM3A, KDM4B, KDM4C, KDM7A, KIAA0040, KIF20B, KLF10, KLF6, KLHL13, KLHL3, KLHL6, KNTC1, KRABD2, KRABD4, L3MBTL1, LAPTM5, LAX1, LCP2, LDHA, LDOC1, LETMD1, LGALS8,
LIAT1, LIG4, LIN28B, LITAF, LMO2, LONP1, LONRF2, LPAR1, LPAR5, LPAR6, LPCAT2, LPIN1, LRIG1, LRRC37A2, LRRC38, LRRC69, LRRFIP1, LRRK1, LSP1, LTA, LTB, LY75-CD302, LY9, LYRM7, MAFF,
MALL, MAN1A1, MANBA, MAP2K6, MAP3K12, MAP3K7CL, MAP9, MAPK8, MAPKAPK3, MBD5, MBNL1, MCHR1, MCM4, MDFIC, MDM4, MEAK7, MED12L, MED13L, MED28, MEGF9, METTL23, MICAL3, MLLT3, MLXIP, MMD,
MNMIP1, MON2, MPZ, MRC2, MSH5, MSI2, MSL2, MSL3B, MTR, MUC4, MUSK, MYCBPAP, MYO18B, MYO1B, MYO1F, MYO1G, MYOM2, MYT1L, N4BP2L1, NAIP, NAP1L1, NBEAL1, NCAPG, NCKAP1L, NDFIP2,
NDN, NDRG1, NDST3, NEDD9, NEK6, NEMP1, NEMP2, NEXN, NFATC1, NFATC2, NFILZ, NFKB1, NGLY1, NID2, NIPAL3, NLGN3, NLGN4Y, NLRC3, NLRC5, NLRP12, NLRP14, NMRK1, NMT2, NOL3, NOVA1,
NPHP3, NPIPA3, NPIPB15, NPIPB2, NPIPB5, NPIPB7, NRN1, NRXN2, NTAQ1, NTSR1, NUDT6, NUGGC, NUMB, OARD1, OAS1, OAS2, OAS3, OBSCN, OFD1, OGDHL, ONECUT2, OPRM1, OPTN, OR7A17, OSBPL5,
OSTF1, OXR1, P2RX1, P2RX4, P2RX5, P2RX7, P2RY10, P2RY8, P4HA1, PABIR3, PABPC4L, PACSIN1, PAG1, PALM2AKAP2, PAPLN, PARP14, PARP15, PAWR, PAX9, PCDH10, PCDH9, PCDHB2, PCDHB3, PCED1B, PCID2,
PCNX2, PCSK7, PCYT1B, PDE6D, PDE7A, PDE9A, PDK2, PDK3, PDLIM5, PDPK1, PECAM1, PEX2, PEX5L, PFKFB3, PFKFB4, PGK1, PHACTR1, PHACTR3, PHC1, PHF11, PHF21A, PHYKPL, PIK3C2B, PIK3IP1, PIK3R5,
PIK3R6, PITPNC1, PKIA, PLAAT4, PLAC8, PLAUR, PLCG2, PLCL2, PLEKHA2, PLEKHF1, PLEKHM1, PLGLB1, PLIN2, PLPP6, PLPPR2, PLTP, PLXNA4, PMP22, PNMA2, PNRC1, POC1B, POF1B, POLG2, POLH, POLR2J2,
POLR2J3, PPFIA4, PPIL3, PPM1K, PPP1R16B, PPP1R3B, PRDM8, PREX1, PRKAR2A, PRKCB, PRKCE, PRKCH, PRKCQ, PROZ, PRR11, PRR33, PRRG4, PRSS21, PRUNE2, PSMA8, PTGER4, PTGIS, PTGR2, PTK2B, PTPRA,
PXDN, PXK, PYHIN1, PYROXD2, QPRT, RAB11FIP1, RAB32, RAB33A, RAB37, RAB44, RAB4A, RAC2, RADX, RALB, RALGPS1, RAP1GAP, RASA3, RASAL1, RASAL2, RASGRP1, RASGRP3, RASSF2, RASSF3, RASSF4, RBL2,
RBM33, RBMS1, RBMS2, RCAN3, RCBTB2, RCSD1, RDH13, REC8, RECK, RECQL, RELL1, RETREG1, RGL4, RGPD1, RGPD2, RGPD3, RGS10, RGS3, RGS6, RGS9BP, RHD, RHOBTB1, RHOF, RHOH, RHOU,
RIGI, RIMBP2, RIN3, RIPOR2, RMDN1, RNASET2, RND3, RNF130, RNF144A, RNF150, RNF152, RNF157, RNF168, RNF19A, RNF213, RNLS, RORA, RPL22L1, RRAS2, RSAD2, RSPH3, RTP5, RUMY3, RUNX3, RYR2,
S1PR1, SAMSN1, SCART1, SCD, SCGB3A1, SCML1, SCN3A, SCN7A, SCN9A, SDHAF4, SDK2, SEC14L1, SEC14L2, SEC31B, SELENOP, SEMA4A, SEMA4D, SEPTIN9, SERHL2, SERINC5, SERPINB1, SGK3, SH2D3C, SHISA2, SHOX,
SIDT1, SIGLEC12, SIGLEC6, SIRPG, SKAP1, SLAMF1, SLAMF6, SLC12A6, SLC13A4, SLC14A1, SLC18A2, SLC23A1, SLC25A30, SLC2A13, SLC2A3, SLC35E3, SLC35F3, SLC38A1, SLC40A1, SLC45A4, SLC4A10, SLC4A4, SLC4A7, SLC5A3, SLC66A3,
SLC6A20, SLC9C1, SLCO1B1, SLFN12, SLFN12L, SLFN13, SLFN5, SMAP2, SMIM20, SMIM24, SMIM3, SMIM44, SNTB1, SNTN, SNX19, SOAT2, SOCS1, SOCS2, SOCS6, SORBS2, SORL1, SP100, SP140, SPATA32, SPON2,
SPRY1, SPTA1, SPTBN2, SQOR, SRGAP2, SRY, ST3GAL1, ST3GAL5, ST6GAL1, STAC3, STAM, STAMBPL1, STARD4, STARD5, STAT1, STAT2, STAT3, STAT4, STAT5A, STAT5B, STK10, STK17B, STN1, STOM, STON1,
STRADA, STT3B, STX17, STX2, SULF1, SUOX, SUPT20HL2, SUSD3, SWAP70, SYCP2, SYNE1, SYNE3, SYNJ2, SYT1, SYT15, SYT15B, TAFA2, TAGAP, TAL1, TANK, TAS2R13, TAS2R4, TASL, TBC1D1, TBC1D31,
TBC1D4, TBC1D9, TBCK, TC2N, TCAF2, TCEANC2, TCIRG1, TCP11L2, TDRD9, TENM1, TESC, TESPA1, TFAP2C, TFEC, TGFBR2, THEMIS, TIFA, TLR3, TMBIM1, TMC6, TMC8, TMEM107, TMEM116, TMEM132D, TMEM135,
TMEM156, TMEM217, TMEM26, TMEM41B, TMEM63A, TMEM65, TMEM87B, TMPRSS3, TMT1A, TNFSF10, TNFSF13B, TNFSF4, TNFSF8, TNNT3, TNRC6B, TNRC6C, TOGARAM2, TOX, TP53INP1, TPM4, TPST2, TRAF1, TRAF3IP3, TRAF5, TRAM1L1,
TRANK1, TRARG1, TRERF1, TRIM22, TRIM38, TRIM5, TRIM52, TRIM66, TRIM73, TRIQK, TRPM2, TSKS, TSPAN33, TSPAN5, TSPAN7, TSPYL5, TTC17, TTC39B, TTC9C, TTLL3, TTR, TUSC3, TXK, TXLNB, TXNIP,
UBAP1L, UBASH3B, UBQLNL, USP11, USP20, USP28, USP32, USP43, USP44, USP9Y, UTP14C, UTRN, VAMP5, VAMP8, VAV3, VEGFC, VEGFD, VNN2, VPS13C, VPS26B, VPS35L, VPS37B, VSIR, WIPF1, WIPI1,
WNT8B, WSB1, WT1, WWC3, XPNPEP2, XRRA1, YPEL3, YPEL5, ZBED4, ZBTB20, ZBTB25, ZC3H6, ZCCHC14, ZFC3H1, ZFP2, ZFP36, ZKSCAN1, ZMAT3, ZNF121, ZNF160, ZNF175, ZNF214, ZNF215, ZNF26, ZNF280B,
ZNF329, ZNF354C, ZNF382, ZNF385C, ZNF391, ZNF395, ZNF418, ZNF438, ZNF492, ZNF555, ZNF558, ZNF57, ZNF585A, ZNF595, ZNF613, ZNF615, ZNF655, ZNF665, ZNF677, ZNF700, ZNF704, ZNF718, ZNF726, ZNF737, ZNF761,
ZNF789, ZNF799, ZNF827, ZNF83, ZNF831, ZNF84, ZNF850, ZSCAN18

Set: GSE182680,GSE182683 0 V 2 DEXAMETHASONE HUMAN
Study: GSE182680, GSE182683
